# Ms2-Tribe Evaluates Protein-Rna Editing GSE152855 1

Organism: Mus musculus
Source: Enrichr library RNAseq Automatic GEO Signatures Mouse
Set type: genes differentially expressed between conditions of a GEO RNA-seq study

Up-regulated or higher (250):
2810047C21Rik1, 3830403N18Rik, Abcb1a, Abcc3, Abtb3, Acan, Ackr3, Acsbg1, Adamts2, Adcy1, Aebp1, Afap1l2, Ago4, Akr1c13, Ampd3, Ankrd33b, Ankrd55, Anxa11, Anxa8, Arhgap22, Baiap2l1, Bdkrb1, C1qtnf6, C1s1, C2cd5,
C3, Card6, Cavin4, Ccl9, Cd80, Cd82, Cda, Cdh6, Ces2g, Cgref1, Chi3l1, Chst11, Clip4, Clmp, Col17a1, Col2a1, Col6a1, Col6a2, Col6a3, Creg1, Csgalnact1, Ctsh, D2hgdh, Dact1, Dclk1,
Dnajc22, Dram1, Dynlt1-ps1, Edaradd, Eif4g3, Elmo1, Emilin1, Emilin2, Eml1, Eml6, Eng, Enpp1, Enpp2, Entrep2, Epb41l4b, Eps8l2, Ereg, Evi2a, Fabp4, Fam110c, Fam20a, Fcna, Foxd1, Foxf2, Fxyd5,
Galnt13, Gata4, Gfpt2, Glt1d1, Gm10288, Gm11385, Gm12191, Gm15097, Gm15128, Gm21748, GM21860, Gm5345, Gm6526, Gm8276, Gm9732, Gnao1, Gprc5b, Grb14, Grk3, Gstm2, Gxylt2, H2ac11, H2bc11, H2bc14, Hapln4,
Hgsnat, Hhipl1, Hnf1b, Hoxb3, Hp, Hrct1, Igfbp4, Ikbke, Ikbkg, Il34, Il36a, Jam2, Lcn2, Lctl, Lnx1, Lrrc32, Lrrc4c, Ltbp2, Luzp4, Fez1, Mark1, Medag, Mgat5, Mgst2, Mmp19,
Mmp28, Mmp3, Mr1, Mrpl48-ps, Msx1, Mtss1, Naalad2, Naip2, Neurl1a, Ngef, Nkx3-2, Nmnat2, Notch4, Npr2, Nptxr, Nr2f1, Nt5e, P2rx4, P3h3, P4ha3, Parvb, Pax3, Pax9, Pcdhgb1, Pde10a,
Pdgfra, Pdpn, Pgap4, Pkp1, Pla2g2f, Plb1, Plekhg4, Plin4, Plpp3, Plxnd1, Pon3, Pparg, Ppp1r12b, Ppp3cc, Prl2c2, Procr, Psd4, Ptges, Ptgs1, Pmp22, Pxylp1, Rab6b, Rapgef3, Rasl12, Rassf5,
Rbm20, Rbm3, Ret, Retsat, Rgs17, Rpl29, Rps13-ps1, S100a16, S100a4, Saa3, Sash1, Scara3, Sec16b, Selp, Serpinb1a, Serpinb1b, Serpinb9c, Serpinb9d, Serpinb9f, Serpinb9g, Serpinf1, Sgcd, Spp1, Sh2d4a, Sh3tc1,
Shroom1, Sim2, Sirpa, Slc16a9, Slc2a10, Slc43a2, Slc43a3, Slc48a1, Slc7a2, Slco2a1, Slfn2, Slfn8, Slpi, Soat2, Sobp, Sod3, Sorcs1, Xdh, Sox5, Spry3, Srpx2, Sstr3, Steap3, Syne3, Syt13,
Syt2, Tafa5, Tgfa, Thbd, Timp3, Tmem117, Tmt1a, Tnfaip2, Tnfrsf11a, Tnfrsf1b, Tnfrsf26, Tnxb, Trim34b, Trim54, Trpv4, Ubash3b, Ugdh, Ugt1a5, Ugt1a6a, Ugt1a7c, Vdr, Xkr5, Xylt1, Yipf6, Zfp429

Down-regulated or lower (250):
Rpp25, Oasl1, Tmem200b, Cdc50b, Gas6, Slc16a13, Hoxa9, Bambi, Gm16867, Dusp18, Nes, Tbx20, Pax1, Krt7, Pcna-ps2, Cnn2, Zfp105, Arhgef28, Sfn, Inhbb, Crmp1, Sall1, Mmp23, Moxd1, Epb41l4a,
Gm3739, Hand2, Vgll2, Bmp8b, Hoxa10, Actg2, Stac2, Tagap, Tubb2b, Gpnmb, Jph2, Ifi44l, Gm8210, Irx1, Hoxd10, Itga7, Hoxd9, Eva1a, Htr1b, Aplp1, Rpl15-ps2, Gjb2, Ankrd1, Gbp2b, Dmrta2,
Fstl3, Apcdd1, Hoxc8, Tram1l1, Acta1, Atp6v0e2, Chst2, Loxl2, Gli2, Rnf26rt, Lypd6b, Slc5a7, Rem2, Tbx4, Tacstd2, Sertad4b, Gjb3, Kazn, Dach1, Spry4, Slc7a3, Hoxd11, Cdc42ep3, Pdgfd, Gca,
BC002163, Lbh, Trim71, Zfp296, Adgra2, Tagln, Tspan2, Wnt10b, Sfrp2, Ncoa4-ps, Bcam, Csf2ra, Lamtor3l, Rps4l, Dkk3, Tdg-ps2, Ror2, Sack1g, Pitx1, Gm3317, Msl3l2, Gpc3, Tbx1, Fgf16, Cd34,
Cdh3, Xlr5a, Oxct2b, Mab21l2, Khdrbs3, Lipg, Clic5, Fhl1, Mfsd2a, Gm6166, Hoxd12, Dusp9, Cthrc1, Evx2, Neil2, Lypd6, Crabp1, Pou3f1, Cdkn2a, Tmem88, Cdkn1c, Stc2, Cldn4, Gng11, Cnn1,
Rbpms2, Rftn1, Mycl, Selenop, Lsp1, Ccdc68, Rnf43, Gm13841, Lsr, Hlf, Ahcyl, Egln3, Kcnk5, Prelid3a, Mogat2, Srrm4, Asb5, Gm10182, Rnf227, Sort1, Isyna1, Syce2, Gm3696, Gm10340, Igf2,
Hoxd13, Serinc2, Hdac1-ps, Uchl1, Dsc2, Krt18, Ripk4, Acp5, Eomes, Slc24a3, Gm15459, Slc38a4, Csrp1, Etv4, Cdo1, Hoxb7, Rgs16, GM38400, Ddah2, Coch, Edn1, Bex1, Krt17, Gata3, H2ac12,
Fabp3, Hoxc6, Col8a1, Bdh1, Slc1a6, Tmem51, Erc2, Slc35g2, Rbp4, Sema6a, Pcsk5, Brinp1, Cacna1h, Hspb1, Gm3373, Cadm1, Chchd10, Tshz2, Actg1, Ralyl, Bcar3, Hoxa11, Acta2, Asphd2, Nrarp,
Tfap2a, Sox11, Gm8116, Alx1, Gm7993, Rtl5, Gucy1b1, Ctnnd2, Gm8108, Crabp2, Spint1, Cd274, Thy1, Slc16a3, Erdr1x, Glipr1, Fut4, Alkal1, Dkk2, Nkx6-2, Erfe, Mab21l1, Gm5795, Shfl, Mal2,
Foxj1, Zfp286, Myl9, Sowahb, Ccn1, Fam151b, B3gnt5, Eno1b, Tbx18, Acp6, Entrep3, Fgf5, Tdg-ps, Kcnn4, Mbd3l2, Slc25a23, Galnt17, Rcan2, Rpl15-ps6, Fgf9, Gm3375, Slc27a3, Xlr3b, Prph, Hoxa13

Study: GSE152855
